# Alkbh1 KO mouse GSE30561 sample 1543

Organism: Mus musculus
Source: Enrichr library Gene Perturbations from GEO
Set type: genes differentially expressed after knockdown, knockout, mutation or overexpression of the named gene
Resource: http://www.ncbi.nlm.nih.gov/geo/

Up-regulated or higher (284):
2210409E12Rik, 2310043M15Rik, Acot10, Acot9, Ahcy, Aifm1, Alyreffm10, Anapc5, Apoo, Aqp3, Arl6ip1, Armcx1, Arxes2, Asns, Atp1b1, Atp5mc3, Atp5pb, Atp6ap1, Atp6ap2, Atp6v0c, Atp6v1f, Atrx, Bcap31, Bcat1, Bclaf3,
Bex1, Bex2, Bex3, Bex4, Bhlhb9, Btg1, Cacybp, Calcoco2, Calm2, Carnmt1, Ccnb2, Cd81, Cd9, Cdc5l, Cdk1, Cdk16, Cds2, Cenpi, Cetn2, Chm, Chtop, Cisd1, Ckb, Cndp2, Cox5a,
Cox6b1, Cox6b2, Cripto, Crlf2, Cul4b, D030056L22Rik, Dcaf12l1, Dcp2, Ddx3x, Degs1, Dhx16, Dkc1, Dnajc7, Dppa5a, Dusp1, Dusp9, Dynll2, Dynlt1a, Ebp, Eef2, Efhc2, Eif1, Eif1ax, Eif2b5, Eif2s2,
Eif2s3x, Eif4a2, Elovl5, Emd, Epb41l4a, Eprn, Esrrb, F630007L15Rik, Fabp3, Fam25a, Fam50a, Fig4, Fkbp3, Fmr1nb, Folr1, Fthl17-ps1, Gabarapl2, Gas5, Gcsh, Gjb3, Gm10268, Gm11847, GM19420, Gm2223, Gm8203,
Gpc3, Gpx1, Grn, Gstp1, H2ac23, Haus7, Hccs, Hdac6, Hexb, Hmgb3, Hnrnph2, Hprt1, Hsd17b10, Hsd17b12, Hsp90b1, Hspb1, Hspd1, Htra1, Id4, Idh2, Idh3g, Igf2bp2, Igfbp2, Iqschfp, Jam2,
Jdp2, Kat6b, Khdc3, Klf2, Klf4, Klf9, Lage3, Lamp1, Lamp2, Lap3, Las1l, Lefty2, Lrrc34, Mageb16, Magt1, Manba, MARC2, Mbtps2, Mcf2, Mcts1, Mcts2, Mfge8, Morc1, Morf4l2, Mreg,
Mrfap1, Msh6, Mtmr12, Mybl2, Naa10, Nanog, Ndufa1, Ndufb11, Ndufb4c, Ndufb6, Ndufc1, Nefm, Nfatc2ip, Nono, Npm1, Nr0b1, Oas1a, Oat, Ogt, Ooep, Pbdc1, Pcna, Pcolce2, Pdha1, Pfdn1,
Pgk1, Pgrmc1, Piga, Pin4, Plagl1, Plp2, Pmaip1, Pnma5, Pola1, Pou5f1, Pqbp1, Prdm14, Prps1, Psmb4, Psmd10, Pttg1, Rab9, Ran, Rbbp7, Rbm3, Rbmx2, Rell1, Renbp, Rpl10, Rpl36a,
Rpl37a, Rpl39, Rpl39l, Rpp25, Rps27l, Rps4x, Rrm2, Rtraf, S100a13, Sat1, Sec61g, Selenoh, Senp3, Sfrp1, Sgk1, Sgo2a, Sirt1, Slc20a1, Slc25a20, Slc25a4, Slc25a5, Slc2a1, Slc2a3, Slc6a8, Slc7a3,
Smc1a, Smtnl1, Snx3, Sod2, Sox2, Srp14, Srsf5, Ssr2, Ssr4, Steep1, Suz12, Swi5, Tab3, Taf1, Taf9-ps, Tbca, Tbx3, Tceal8, Tceal9, Tcl1, Tet2, Tfcp2l1, Thoc2, Timm17b, Timm8a1,
Tiparp, Tmem256, Tmem39a, Tmsb10, Trap1a, Tsc22d1, Tubb2a-ps2, Tubb2b, Txlng, Uba1, Ubb-ps, Ube2a, Ube2s, Ubl4a, Uhrf1, Upf3b, Usp9x, Uxt, Vbp1, Vdac1, Wdr45, Wdr5, Wsb1, Xlr3b, Xlr4c,
Xlr5a, Ywhaz, Zbtb44, Zfp229, Zfp275, Zfp600, Zfp960, Zic3, Zrsr2

Down-regulated or lower (316):
2010204K13Rik, Abracl, Acta2, Actb, Actn4, Adk, Akap12, Akr1a1, Aldh9a1, Alkbh1, Amd1, Anp32b, Anp32e, Anxa1, Anxa3, Anxa5, Ap1m2, Arid1a, Armc10, Atic, Atp5f1a, Atp5f1e, B2m, Basp1, Baz1a,
BC094435, Bccip, Bend3, Bgn, Bnip3, Brd2, C1qbp, Calm1, Capns1, Carm1, Cat, Cav1, Cbr3, Cbx3, Ccn2, Ccne1, Cct2, Cct3, Cct5, Cdc20, Cdc34, Cdc50b, Cdca5, Cdh1, Cdk2ap1,
Cdkn1a, Cetn3, Cfdp1, Chchd2, Cks2, Cldn4, Cldn7, Clns1a, Cnn2, Col1a2, Col3a1, Col5a2, Cox4i1, Crip1, Ctbp2, Cyb5a, Cyb5r1, Cyct, Ddb1, Dnmt3b, Dnmt3l, Dppa3, Dppa4, Dpy30, Dstn,
Dusp6, Dut, Dynll1, Eddm13, Eef1a1, Eef1akmt1, Eef1d, Ehmt1, Eif2s3y, Eif3c, Eif3d, Eif3f, Eif3g, Eif4b, Eif5a, Emb, Emg1, Eno1b, Epcam, Erdr1x, Esrp1, Etv5, Exosc7, Ezr, F2r,
Fam162a, Fam169a, Fam3c, Fam98b, Fat1, Fau, Fblim1, Fcf1, Fkbp1a, Fkbp9, Fn1, Fstl1, Fth1, Ftl1, Ftl2-ps, G3bp2, Gab1, Gapdh, Gclm, Gga2, Ghitm, Gja1, Gldc, Gm10269, Gm10335,
Gm10709, Gm12191, Gm12481, Gm13430, Gm16374, GM19558, GM3601, Gm5526, Gm6788, Gm7334, Gm8225, Gng5, Gnl3, Gpx2, Gpx4, Grb10, Guk1, H3f3b, Haus1, Hdgf, Hmces, Hmga1b, Hmgcs1, Hmgn5, Hmgxb4,
Hnrnpll, Hook1, Hsp90ab1, Ifitm1, Ifitm3, Ifrd1, Ina, Ivns1abp, Jmjd1c, Kars1, Klhl7, Krt18, L1td1, Laptm4b, Ldha, Lgals1, LOC100503055, LOC100504949, Lox, Lsm4, Lyar, Mad2l1, Mdh2, Mest, Mgp,
Mif, Mkrn1, Mt1, Mt2, Mthfd1, Mtm1, Mtx1, Mycn, Myl12a, Myl12b, Myl6, Myl9, Naa20, Naf1, Nap1l1, Nedd4, Nefl, Nhp2, Nme1, Nme2, Nop10, Nsun2, Nudc, Nup88, Nutf2-ps1,
Odc1, Pabpc4, Paics, Paip2, Pcnp, Pdcd5, Pdhb, Pdk1, Pdpn, Pebp1, Peg3, Pfn1, Pgd, Phc1, Phf5a, Phgdh, Phlda2, Pim2, Pkm, Plac8, Pomp, Ppa1, Ppdpf, Ppid, Ppp1cc,
Ppp2r1a, Prdx6, Prpf8, Prpsap1, Psma7, Psmb5, Psmc5, Psmd14, Ptgr1, Ptp4a2, Ptprf, Lars1, Ranbp1, Rap1b, Rbmxl1, Rbpms2, Rexo2, Rhox5, Rnf145, Rnf44, Rpl10a, Rpl13a, Rpl14, Rpl19, Rpl23a, Rpl28,
Rpl3, Rpl35a, Rpl4, Rpl41, Rpl7a, Rps11, Rps15, Rps19, Rps23, Rps27rt, S100a11, S100a4, S100a6, Sall4, Sdc4, Serpine1, Serpine2, Sfn, Spp1, Shkbp1, Sinhcaf, Skil, Slc29a1, Slc38a4, Slc7a7,
Smagp, Snap47, Snhg4, Snrpg, Spin1, Spint2, Sptan1, Srsf9, Suclg2, Sumo2, Syce2, Tagln, Tcp1, Tdrd12, Tet1, Tfdp1, Thbs1, Timm13, Tmem254, Tomm5, Tpm1, Tpm4, Tpt1, Trh, Tuba4a,
Tubb5, Txnrd1, Uba2, Ubald2, Ube2v1, Uqcrh, Uri1, Utp4, Vdac2, Vim, Wdr74, Ywhah, Ywhaq, Zfp462, Zfp532

Study: GSE30561
